brefeldin-a
Homo sapiens, Harmonizome dataset LINCS L1000 CMAP Chemical Perturbation Consensus Signatures

Set type: small molecule perturbation
Association: gene-small molecule associations by differential expression of gene following small molecule perturbation
Measurement: gene expression by L1000 assay

Increased expression (1):
ARF4
